Organism: Homo sapiens
Source: CM4AI KOLF21J CRISPRi Gene Perturbation Atlas, Harmonizome

Up-regulated genes (253):
ADAM12, ADGRD1, ALOX15, ALOX15B, ALX4, ANKRD65, APLN, APOC2, AQP7B, ARHGEF7, ASB10, ATAT1, BHLHE40, BKGD, BLMH, BMS1, BTG4, BTLA, C10orf67, C11orf86, C4orf17, C8orf48, C8orf74, C8orf89, CAMKMT,
CARD9, CASQ1, CCDC112, CCDC116, CCDC83, CCDC92, CCDC97, CCR9, CD164L2, CD46, CD86, CFAP276, CGB7, CHRND, CIMAP1D, CLCA1, CLEC18B, COP1, CPB1, CTAGE9, CUX2, CXCL5, CXCR2, DEFB131B, DHX30,
DIO3, DMBX1, DUSP26, EDAR, EFCAB9, ERICH3, ERN2, ETV7, F7, FAM151A, FAM153A, FAM221B, FAM3A, FAM3D, FER1L6, FGF10, FGFBP1, FNDC11, FOXS1, FPR1, FRG2C, FTSJ1, GBA3, GCNT3, GDF7,
GDPD4, GGN, GGT6, GML, GNAT1, GOLGA6A, GOLGA8K, GPR68, GPR78, GRAP2, GSTM2, GTF2B, H1-8, H2AC20, H2BC1, H3C3, H4C3, HBA1, HCLS1, HIC1, HLA-DPA1, HPX, HS3ST6, HTR3B, IBSP,
IGFL3, IL17B, IL22RA1, IL26, IL36R, IMPDH1, IMPG1, IRX5, ISLR, ITGBL1, JCHAIN, KCNN4, KISS1, KLK14, LANCL3, LAT2, LEP, LOC124903317, LRRC15, LSS, LY6H, LY96, LYST, MAGIX, MARCHF11,
MAS1, MECOM, MINAR2, MLYCD, MPZL2, MS4A18, MSANTD1, MSX1, MT1B, MTTP, MUCL3, MYBPC3, MYL5, NEU4, NIPAL4, NOTUM, NPIPB9, NR1I3, NR2F2, NR4A3, NTRK1, NTRK2, NXPE1, OASL, OLIG1,
OLIG3, OR10AG1, OR2A12, OR2A14, OR2AG1, OR9Q1, OTOP2, P2RX1, PARS2, PCDHAC2, PDZRN4, PGR, PHF24, PIK3C2G, PIK3CB, PLA2G5, PLVAP, PROP1, PRSS36, PRSS38, PRSS41, PRSS50, PTGIR, PTGS1, PTPRH,
R3HDML, RAB11FIP2, RAG1, RASAL3, RBM24, REELD1, RFX7, RGCC, RIMBP2, RNF133, ROBO4, ROPN1L, RPS6KA5, RTN4RL1, S100P, S1PR2, SASH3, SCN3A, SCTR, SEPTIN12, SERPINA6, SERPINB5, SH3TC1, SLC2A10, SLC30A10,
SLC35G6, SLC36A2, SLC4A4, SLC51B, SMIM23, SMIM36, SOHLH1, SPAG6, SPAG8, SPEF1, SPEGNB, SPIN2A, SQOR, SRL, SSTR1, SUGP2, SULT2A1, SYNGR4, SYT15, SZT2, TAAR1, TARBP2, TBX1, TCF21, TDRD10,
TEX14, TEX36, TEX46, TGFBR1, THTPA, TIGD4, TLR6, TMEM176B, TMEM236, TMEM238L, TMEM272, TPP2, TSPAN32, TSPAN8, TYR, UBXN10, VWA3A, VWA3B, WFDC13, YY1AP1, ZAN, ZCCHC17, ZNF324B, ZNF343, ZNF622,
ZNF703, ZSCAN32, ZSCAN5B

Silenced gene: ZNF18
